# IL17RD

Organism: Homo sapiens
Source: CM4AI KOLF21J CRISPRi Gene Perturbation Atlas, Harmonizome

Up-regulated genes (256):
SMYD1, P2RX1, REM2, IER5L, AMH, GOLGA6C, GM2A, STAG2, OR52P1, GSTT4, KIF13B, BMP5, CXorf65, PTGFR, SLC16A11, EPB42, CTSS, CTRL, SPATA31G1, IL17REL, RNF208, MRPS34, DYDC1, SH2D1B, FBXO39,
PGM5, CCDC166, GOLGA8J, OR1L8, APOL6, EFCAB9, NDE1, TACC3, GOLGA6B, MAB21L3, CCR6, LRRC10B, FAM240A, UGT1A8, ELOVL3, RSPH4A, EXTL1, MUC16, PRELP, SYNPO2L, PLPP7, CDC7, SCEL, MEIOC, COL20A1,
CYP4A22, SLC46A3, PCP2, ARHGEF35, TGOLN2, ASTL, SEL1L2, LRRN4CL, BID, TIPE2, LCN2, SPMIP1, GPR35, TNFRSF9, TNFSF10, TEKTL1, HSDL2, LAG3, RTP4, APBB1IP, ZNF565, TSGA13, CCDC152, TBC1D16, KCNG2,
MPO, OR56A3, CHEK1, VGLL2, KCTD9, ABCG5, CEP295NL, MYADML2, SPON1, LTBP2, ATP13A5, MYL10, NLRP6, PHF24, BEST3, SAG, DRC5, ATXN7L2, HSPA12B, WEE2, BSND, SURF4, AKR7A3, PPP1R42, TUBB8,
KLHL41, FUCA1, ASB5, RAB6D, SCG3, LRRC74B, PTCH1, HAPLN2, LPAR4, RGS22, CD28, ALPG, BNIP1, CSRP3, NLRP14, PIWIL3, KLHL1, UBE2D2, NLRP10, PHF7, TNIP3, TEX101, PRDM13, BSX, OR4M2,
LMOD2, NSMCE4A, TAS1R1, AMER3, ADGRD1, KMO, WDSUB1, SYNGR4, TMEM132D, PCDHB1, AKR7L, TTC23, PARP15, WFDC10B, MESP1, CELF6, EXOSC3, TMEM88, KIF4B, HIC1, IKZF5, TNFSF4, CTXND1, NUDT9, DIS3,
DMRT1, MFSD8, DTHD1, GPR45, CD52, CLEC4A, TLR2, AKAIN1, NRSN1, C5AR2, NKX2-6, ACP5, CHIT1, DOK2, PCDHA3, RHBDL1, CXCL6, ZNF132, DNTT, ADCYAP1, FADS6, FGL1, CFP, CEMP1, IFI6,
TMEM31, QNG1, LRRC32, RASL10B, MC5R, CLDN16, CLEC18B, DNAH8, OR52I2, ECM1, NLRC4, CFI, PIGZ, TEX46, ADPGK, NANOGNB, TMEM52B, HBD, OSR2, DNAH12, NUP50, ADH1B, ASGR2, ESR2, PRSS22,
TWIST1, ADRB2, MRC1, GLI1, LRRC46, GPR4, MTNAP1, LCNL1, CIROP, GARIN2, KIF12, CACNG3, KIAA1217, SLC6A20, GRAPL, TPBGL, INTS3, GSTM5, MPHOSPH10, TEKT2, DIPK1C, OR51M1, SRPRA, XPNPEP2, ZNF268,
DSPP, LRRC38, TBC1D10C, ZNF560, VPS29, HIRIP3, UGT2B15, IL37, SOWAHB, CCDC190, LPAR2, LCN9, PCK1, CA6, KCNJ5, EIF1AX, CAMK1G, ERMN, NSD1, HIF3A, PPEF2, SLC30A4, FNDC9, LOXHD1, ZBTB6,
USP47, NXPH4, PRR35, NRN1, TG, PCDHGB5
